Rb1 KO mouse GSE934 sample 892
Mus musculus, Enrichr library Gene Perturbations from GEO

Study: GSE934
Set type: genes differentially expressed after knockdown, knockout, mutation or overexpression of the named gene
Resource: http://www.ncbi.nlm.nih.gov/geo/

Up-regulated or higher (362):
Surf4, Gm7367, Calu, Gm10221, Ptdss1, Pgk1, Taf9, Elovl5, Ubl5, Xbp1, Rbbp7, Mrpl18, Igfbp3, Hspa5, Elavl1, Gm7334, Gnai3, Gps1, Sfxn1, Nhp2, Sptlc1, Mrpl13, Timm17a, Dazap2, Ctnnb1,
Hspa9, Uqcrq, Plin2, Ap3b1, Atp1b3, Sat1, Trip13, Hsph1, Ralbp1, Arl1, Grpel2, Psmb7, Eprs1, Rpl8, Polr2g, Man2a1, Ctsl, Gdi2, Plp2, Tnc, Snx3, Sprr1b, Pkp1, Ubl3, B2m,
Akr1c13, Psmd7, Sumo3, Atp5pf, Htra1, Anxa1, Morf4l1, Naa35, Cox7c, Birc5, Impdh2, Ran, Cox7b, Eif4a2, Slc35b1, Thbs1, Tspo, Sft2d1, Cited2, Erdr1x, Septin2, Fscn1, Nolc1, Cct7, Nabp1,
Oga, Arpc3, Trnt1, Ly6a, Areg, Tprg1l, Cstb, Cbfb, Cog6, Psma4, Rasa1, Hspa8, Dnajc2, Serp1, Stam, Zfand2a, Tgif1, Cd63, Bhlhe40, Dpy30, Fam32a, AI506816, H2-D1, Ahnak, Top2a,
Anxa3, Rell1, Lpcat1, Fn1, Mocs2, Krt6a, Scpep1, Mela, Cox17, Ociad1, Tab2, Isca1, Tspan7, Gm5801, Ldlr, Selenof, H2ac6, Kpna2, Rps23, Ormdl2, Tmem167, Prdx4, Septin7, Park7, Phf5a,
Rpa1, Cox7a2, Sptbn1, Rpl5, Cd9, Lgals1, Ctsh, Anln, Fam107b, Zfp706, Lgals3, Adsl, Tmem97, GM19286, Ptcd2, Serpinb6a, Hdlbp, Zmynd11, Nup88, Clptm1l, Laptm4b, Blnk, Flii, Mycn, Fabp5,
Ccn2, Pcbp1, Mrpl51, Ifrd1, AIM1, Basp1, Psma2, Eif1, Ap1ar, Psat1, Eif3c, Gmnn, Ifitm3, Srm, Eif1a, Rpl10, Irf1, Padi2, Ndrg1, Qki, Uqcrb, Gnb1, Id3, Ly6e, Cyp51,
Dcaf13, Ube2n, LOC674800, Igfbp4, Fosl1, Gusb, Hint1, Fam120a, Gm6570, Taf9-ps, Rpn1, Ssna1, Ubqln1, Gars1, Tsr1, Kras, Lrrc59, Cnpy2, Tnpo1, Hk1, Asns, Rpl37, Clic4, Cct8, Snrpg,
Pdap1, Phb2, Eif3d, Sparc, Ets2, Cyrib, Ppa1, Ivns1abp, Lims1, Snu13, Pum3, Aimp2, H2-Q7, Arhgap21, Timm13, Ybx3, Grcc10, Psme2, LOC100044627, Mdh2, Slc71a2, Tnnt2, Eif3g, Acsl5, Cd200,
Med10, Ywhah, Mrpl38, Nol7, Tomm7, Sbds, Gsn, Manf, Hmgn2-ps1, Ptgs2, Anxa11, Degs1, Ctla2a, Gpd2, Hspa1b, Uqcr10, Sumo1, Tubb6, Errfi1, Tmed9, Etf1, St13, Vmp1, Cct4, Pnp,
Vdac3, Nckap1, Ptp4a3, Ndufb9, Foxa1, Tpd52l1, Aco2, Ezr, Morc4, Mtch2, Ccdc142, Dek, Rab18, Psmc2, Fv4, H2az2, Kitl, Atp5f1c, Npm1, Ppm1g, Emg1, Tram1, Traf4, Cxcl1, Marchf5,
Hmgcs1, Nars1, Sec61g, Edf1, Btf3, Tmod3, Idi1, Atf4, Ss18, Las1l, Cks2, Ddit3, Ccz1, C78339, Ugdh, Kcnn4, Rnaset2a, Uchl5, Atp6v1c1, Timm23, Rabggtb, Rpl7a, Col4a1, Tmem165, Timm8a1,
Rad21, Sdc1, Klf6, Ccdc6, Rps27a, Mapk6, Pcna, Arf4, Krt8, Mrfap1, Bola2, Sqstm1, Pno1, Ddit4, Tars1, Slc20a1, Txndc17, Plet1, Cd164, Nsun2, Atf1, Gm15772, Sod1, Vps29, Eno1b,
Dnaaf10, Sqle, Trim25, Polr2f, Nop16, Pla2g4a, Rars1, Rab5if, Polr2j, Anapc5, Prelid1, Ssu72, Sgk1, Snhg1, Atp5f1a, Rab31, Tmem14c, Sprr1a, Ndufs6, Cdk8, Cyba, Has2, Pcbp2, Hnrnpk, Gtpbp4,
Cpox, Nup54, Dr1, Mrpl27, Selenoh, Tbca, Pttg1ip, Fam91a1, Clu, Iars1, Lamp1, Psme4

Down-regulated or lower (238):
2900097C17RIK, 4833439L19Rik, Aamp, Ablim1, Actg2, Actn1, Actn4, ADSS, Ahcy, Ak1, Akap12, Aldh1a2, Aldoa, Alyref, Ankrd1, Anp32e, Anxa5, Anxa8, Ap1s1, Ap2b1, Ap2m1, App, Arf1, Arf5, Arhgdia,
Arl2bp, Arl5a, Arpc4, Atp1a1, Atp5f1e, Bag2, Bax, Bcar1, Bcl2l1, Bex1, Capn1, Cavin1, Ccnd1, Cd81, Cd99, Cdc20, Cdc42se2, Cdh2, Cdkn1a, Cfl1, Cldn1, Cldn4, Clptm1, Cnn2, Cnn3,
Col18a1, Cpne1, Crip2, Csde1, Csnk1g2, Csrp1, Ctps1, Ctsd, Cttn, D15Ertd50e, Ddx39b, Dhrs1, Dstn, Dusp1, Dynlrb1, E2f8, Eef1a1, Eef2, Ehmt2, Epha2, Ergic1, Ergic3, Exoc4, F2r, F2rl1,
Fbl, Fbln2, Fkbp8, Fst, Ftl1-ps2, Gapdh, Gipc2, Glrx3, Gm11353, Gnb2, Gstm1, Gsto1, Gtf2h4, H1f0, H2ax, Hes1, Hoxb6, Hpcal1, Hsp90ab1, Hspg2, Dap, Id2, Ier3, Igf1r, Igfbp7,
Ilk, Inpp4a, Itga3, Itm2b, Itm2c, Junb, Jup, Krt20, Lasp1, Lmna, Lmo4, Lmo7, Lsm2, Mal, Marcksl1, Mcam, Med27, Mid1ip1, Midn, Mir686, Mlf2, Mmp14, Morf4l2, Msln, Mtmr10,
Myh9, Ndufb8, Ndufs5, Nes, Nfkb1, Nisch, Nrbp1, Pabpc4, Pcp2, Pdia4, Pdia6, Peg3, Perp, Pfkl, Pgls, Pgm2, Phlda3, Pim3, Pkig, Pla2g12a, Plac8, Plat, Plk3, Plxnb2, Polm,
Polr2l, Ppdpf, Ppp2r1a, Ppp3ca, Ppp4c, Prkacb, Prkci, Prom1, Psmb2, Psmd8, Ptms, Ptpn13, Ptpn22, Ptprs, Rab11b, Rangrf, Rbpms, Rcc2, Rhoc, Rnaseh2c, Rpl13, Rpl13a, Rpl18, Rpl19, Rpl22l1,
Rpl27a-ps4, Rpl28, Rpl34, Rplp0, Rps10, Rps11, Rps16-ps2, Rps18-ps6, Rps19, Rps2, Rps24, Rps5, Rps6, Rps7, S100a11, S100a6, Serpinb9, Sf3a2, Sfn, Sgta, Siva1, Skp1, Smtn, Snhg6, Snrpa,
Snrpb, Sox11, Ssr3, Stip1, Tacstd2, Taf10, Tagln2, Thrap3, Tinagl1, Tle5, Tmem59, Tmsb10, Tomm40, Top1, Tpm1, Tpt1, Trim28, Trp53, Tsen34, Tspan8, Tuba1c, Tubb5, Ubc, Ube2i, Ube2m,
Ube2s, Ube2v1, Vars1, Vasp, Vcl, Vps72, Wfdc2, Wnt7b, Ybx1, Ywhab, Zfp362, Zfp36l2, Zmat3
